Organism: Homo sapiens
Source: Harmonizome dataset Tahoe Therapeutics Tahoe 100M Perturbation Atlas
Set type: drug perturbation
Association: gene-drug perturbation associations by differential expression of gene following drug perturbation
Measurement: gene expression by RNA-seq

Increased expression (100):
SERPINE2, VIM, HSP90B1, B2M, ENO1, CXCL8, TIMP3, HSPA5, HSP90AA1, PGK1, HSP90AB1, IGFBP3, BMPR2, PDIA6, LRRFIP1, IL6, TNS3, FTL, LGALS1, LOX, PTMA, TPT1, RPL23, PDIA3, CALD1,
MT2A, ZC3HAV1, OXR1, ACTG1, IQGAP1, CDH13, FRMD4A, KYNU, DDX1, RPL35A, DPYD, PDIA4, PLOD2, ZNF395, ITGA2, RBM25, DNAH11, CBX3, MIB1, TPM1, ERC1, CEMIP, KDM6A, YWHAB, RAI14,
ZMYND8, DSCAM, AKAP12, CLIP1, LUC7L3, UACA, RPL34, DST, SMAD2, CEP350, JPH2, RPS14, PICALM, HSPA9, RPS8, FBXO11, FAM120A, MBNL1, APOLD1, PDS5A, PRKCA, MAP3K20, TENT2, BBX, RAD51B,
HNRNPA3, MXI1, MINDY2, BNIP3, ADAMTS6, TFPI2, TGFBI, DENND4C, STAT1, SENP6, CAMSAP2, PRSS23, TPM4, NAP1L1, RPL5, ATP1A4, BNIP3L, DSPP, PTPN14, RBM27, CDR2, NBAS, CLMP, UBE2B, PTPRK

Decreased expression (100):
GAPDH, COL6A3, SPARC, FTH1, NDRG1, ELL2, LOC112694756, AKAP9, CD44, PHLDA1, SERPINE1, SCD, SOD2, LOXL2, SDC4, RTN4, PTPN12, NAMPT, OGA, RAP1A, ITGB1, PKM, SRP54, P4HA1, HIP1,
HYCC1, NRXN3, ABL2, HNRNPC, ITGA5, EDIL3, COG5, UGCG, TOP1, ANXA2, WASF2, TIMP1, ANKIB1, CBFA2T2, UBC, ITFG1, LGALS3, FNDC3B, RICTOR, LGALS3BP, MKLN1, ARRDC3, F3, BHLHE40, FN1,
DDX17, RSRC2, HOOK2, NEDD4L, WWTR1, COL1A1, RBM39, HBP1, CAPZA1, KCNMA1, FOSL1, INSIG1, SMAD3, JARID2, HIF1A, ASPH, CLIP2, ERC2, AP3B1, RND3, SCFD2, ANO6, PDPK1, KMT2E, ZBTB20,
TENT5A, UBE2D2, HUWE1, ITGAV, ESYT2, MT1X, TSC22D2, GLIS3, NUFIP2, PCM1, UBE2E1, SLC16A1, EGR1, PRRC1, HLA-C, S100A10, SGIP1, IRF1, IFIT2, SLC38A2, EMP1, CD99, MYSM1, ERBIN, NCOR2

Set: Loperamide (hydrochloride)_SW 1088
Loperamide (hydrochloride) perturbation in SW 1088 cell line (Tahoe Therapeutics)
